Organism: Homo sapiens
Source: Enrichr library L1000 Kinase and GPCR Perturbations
Set type: genes differentially expressed after knockdown, knockout, mutation or overexpression of the named gene
Resource: https://clue.io/

Up-regulated or higher (300):
ATP10A RAMP2 RHOBTB2 SAP30BP PRKACA PCDH11Y LPIN1 SPAG11B ASCL3 FLT4 RUNX3 ZBTB17 GRK5 LINC00472 RNF220 MAP4K1 SOX18 KLHL28 AANAT TRADD NR2C1 PIN4 MAMLD1 EOLA2 RFPL2
BACE2 KCNJ9 GLRA2 APAF1 UNKL DAP3 TEX28 SPAG11A RHOA RBFOX2 GPS2 CCNT1 ARR3 IL4 ASNS RAB4A CASP9 PITPNM3 CYLD HTR1A CHERP GABRB2 GTF3C3 SERINC1 LOC441601
MTHFR PLA2G2D SIRT3 SPEN PIGN HS6ST1 GSN-AS1 TMEM87A POFUT1 SP140 CABP5 SMARCA5 FOXL1 LAX1 PLAG1 DNAJC16 ERI2 ZXDC KRT19P2 GPR4 KRI1 CIDEA BNIP3L KLF12 SENP7
DERL2 ASAP1-IT1 SYT12 TRPC2 PFKFB1 DIDO1 CHST10 CHST7 DEF8 PIAS4 SEPTIN4 DCUN1D2 EPB41 NPPA UBQLN4 FZD9 SIGLEC1 SIRPG ELP6 ME2 GJD2 SORBS2 CYP19A1 ARL4C PHF2
DSG3 KCNG1 VIPR2 PDYN SOCS1 ARAP1 CXXC4 AGRP NXPE4 EP300 SYNPO2L DEFA6 FXR1 ZIC3 PLAC1 USP29 KCNA2 SCARB1 RAVER2 KCMF1 THBS3 OR10H2 ECEL1 WDR73 CA14
FGF23 LAMP1 ADRM1 SMAD4 DAXX HAP1 MPIG6B ALX3 GDF5 PPP1R10 FTO ATP10B CHRNB2 ASXL1 CHAD ATAD5 ANGPT4 DGKQ UBASH3A PDE4D PECR HACL2 LIPE SLC1A7 RAE1
TBC1D12 RB1CC1 LRRC41 TSHZ2 GPR107 KSR1 SMAD2 MDK NRG2 CATSPERZ NDUFB3 TBC1D2B EIF4G1 KDM5C QSOX1 SCRG1 KCNK13 HTR4 IFT74 PRP4K FCER1A GCLC RS1 NAV3 FRAS1
KANK1 PCDHB1 NDUFB2 GNL3 FLJ11292 CD40LG DRD2 FAM215A PARN MRPL42 ZNF516 GPR22 MRPL40 PIGO GP1BA CD80 UGGT2 MYLK VGLL3 FAAP24 UBE2O SIAH1 CAMTA1 PEF1 DLX4
GBX1 FOXJ3 ITGA9 GPX5 KHDRBS2 HELLS KRT8P12 ZNF143 ATP5MC1 CMKLR2 LATS1 LAGE3 MYL6 CANT1 DIS3 ARAP3 RABGGTA ZNF189 SIGLEC7 OR2F2 HSPD1 PDE6G GRIN1 SEC24B NTSR2
TM2D1 ADRA2B SPATA1 ALX1 ZNF281 GPR75 SLC4A10 LILRB5 GADD45GIP1 RGS11 CST8 HERC2P3 HTR1D PCDH12 RPP40 SASH1 WDR7 SLC52A1 TSPAN1 INPP4A GATA2 GDF11 PEMT PRM1 RAPGEF1
KDM5A PAX7 KCNS1 MAU2 GPC1 P2RX3 RPS24 SYN3 VPS53 NAAA MOK POLR3E H4C1 P2RX2 UBTF AURKC SRSF5 WIZ HYMAI SNRK SLC4A5 EDA FBL ZNRD2 WDR46
CBFB SNORA21 RAX ZIC4 DEFA5 VPS52 RAB20 GPR135 WNT6 RGS7 HOXC8 SLC49A3 MED23 NSUN3 DRC4 DSPP HRC ASMTL-AS1 DIAPH1 SYNGR4 HECW1 MTMR14 TRPV5 DKC1 SLC25A4

Down-regulated or lower (300):
ABCB8, ADAM30, ADAP1, ADGRL3, ADRA1D, AFF1, AGRN, AKAP11, AMACR, AMDHD2, AMH, ANKRD2, ANKRD26, APP, ARHGAP35, ARID3A, ASB1, ATG13, ATG9A, ATIC, ATP11A, B3GALT5, B4GALT1, BAZ2A, BCAS1,
BCL7C, BICD2, BIRC2, BMP10, BMP6, BNIP1, BRINP2, C10orf88, C1orf21, C2CD5, CACFD1, CAST, CDK19, CEBPE, CERS2, CFAP298, CHN2, CHRD, CHRNA9, CLTA, CNTNAP3B, COA4, COG2, COPA, CPLX2,
CRYAB, CRYBG2, CT62, CYP1A1, CYP2R1, DCTN5, DERA, DMD, DMPK, DNASE1L2, DNM2, DNM3, DRG2, DSTNP2, DUSP3, E2F6, EEF1A1, EFCAB14, EFHC2, EHMT2, EIF2B1, EIF3L, EIF4A2, EIF4B, ENOSF1,
ENSA, EPM2A, ERGIC3, ERMP1, ESR2, ESRRB, ETV3, ETV4, F2RL3, FABP2, FABP7, FAM66D, FBXO22, FCN2, FER1L4, FETUB, FKBP1A, FLJ11710, FZR1, G6PD, GABRB1, GATA3, GCFC2, GDAP2, GFOD2,
GID4, GNPDA1, GPR12, GRID2, GRK2, GTF2H1, H2BC12, H2BC12L, HCG4, HECTD3, HIF1AN, HMCES, HMGA1, HMGA2, HNRNPC, HOXD12, HSPB1, IL26, IL37, ILK, IPO4, IPO8, IQCH, IRS4, ITGA2,
ITGB5, KCNJ14, KHDC4, KHSRP, KIAA1614, KIF25-AS1, KLHL23, KPNA3, L3MBTL1, LCP1, LIMD1, LINC02249, LMTK1, LMTK2, LNPEP, LOC100129361, LOC399904, LPAR2, LRRC1, LRRC20, MACROH2A1, MALT1, MAP3K9, MAPKAPK2, MBOAT7,
MCCC2, MCM3AP, MDH2, ME1, MEFV, MIF, MKKS, MLLT1, MLLT10, MLX, MMP20, MORF4L1, MPPED1, MRPS34, MSH3, MYT1, NDUFA10, NDUFAF5, NPDC1, NPTXR, NRBP1, NRSN2, NUFIP1, NUP205, ODF1,
OLAH, OR1F2P, OR7E19P, OR7E24, OSBPL7, PACRG, PAICS, PAIP2B, PALS2, PAQR6, PCDHA5, PCDHGA11, PCNA, PFKFB2, PGK2, PGP, PLS1, PLXNB1, PLXNB3, PML, PMS2P4, POLDIP3, POLR2I, POU2F3, POU3F3,
PPIA, PPP3CC, PRKACG, PROS1, PRRC2B, PTGDR, PTPN21, PTPRA, RAD9A, RB1, RBM15B, RBM8A, RBMXL2, RBPJL, RERGL, RETSAT, REXO4, RFXAP, RIMS3, RMND1, RNASE4, RNF6, ROBO4, RPIA, RPL23AP53,
RPL39, RPL41, RPLP0, RPLP1, RPS10, RPS13, RPS29, RPS5, RRP15, SAP18, SCAMP1, SDF2, SESN1, SH3GL3, SKP2, SLC25A20, SLC6A2, SLITRK2, SNRNP70, SNRPA1, SNRPB2, SPCS3, SQSTM1, SSBP3, SSNA1,
ST6GAL1, STAT2, STAU2, STEAP1B, STX3, STXBP5L, SUPT5H, SURF2, SYT1, TADA2A, TAF5, TBC1D8B, TCEAL4, TCL6, TCP11, TEDAR, THAP11, TIMELESS, TIMM9, TLR4, TMEM259, TMEM260, TMPRSS11E, TNP1, TONSL,
TOR1A, TPH1, TREH, TRGV5, TSPOAP1, TUBB1, TYW2, UBE2M, UCHL3, UCP3, UNC119B, USP21, WASF1, WDR4, WDR62, WSB2, ZFR2, ZHX3, ZNF107, ZNF22, ZNF408, ZNF43, ZNF639, ZNF667, ZSWIM8

Gene list: PTK2B knockdown 96h MCF7
